# BRD-K37790543

Organism: Homo sapiens
Source: Harmonizome dataset LINCS L1000 CMAP Chemical Perturbation Consensus Signatures
Set type: small molecule perturbation
Association: gene-small molecule associations by differential expression of gene following small molecule perturbation
Measurement: gene expression by L1000 assay

Increased expression (229):
ZBTB24, HAND2-AS1, NIT1, MPC2, REV3L, COL15A1, TMEM50A, PDHX, PCNP, CHGB, STX2, PDZRN3, NBEA, MAGEA12, ADAMTSL4, ADAMTS5, RUBCNL, TTC19, EPS15, WSB2, ZDHHC17, ZNF3, TBX3, RPGRIP1L, GREM1,
ARRB2, SEMA3C, RAB21, GTF2E1, PRKAR2B, SMPD3, SFMBT1, CD2AP, ZNF652, MFAP5, PSG3, PSG2, CCL8, FILIP1L, ACKR4, R3HDM2, PITPNA, HIF1A, NDUFB2-AS1, TULP4, TUFT1, EGLN3, TMEM63A, LUC7L2, TSPYL1,
MS4A6A, WNT2, MC4R, CNOT6, STX4, PLAGL1, CHSY1, LONP2, MCL1, KHDC4, CRYBG3, NSUN5P1, LAIR1, SYNC, MEP1B, BICC1, CLIC4, CD3E, HESX1, FBXL7, BET1, PHOX2B, KIAA0040, PTPRO, BACH1,
MNT, EOLA1, AMIGO2, CYP11A1, APOLD1, HEPH, CACNB2, MRS2, PBX1, IGFBP5, ASCC3, RALGAPB, TNXB, CALU, MAP3K12, DSE, CAMK2N1, UTP3, QSER1, DNAJC15, HEATR3, LINS1, ISLR, CFD, SIAH2,
DAB2, OSTM1, MICAL1, TSPYL4, DMXL2, FMO1, FABP6, HOXD9, HSPA6, CDKN1B, OSBPL11, SEC63, SULF1, NAMPT, INSM1, MMD, SLC7A7, CNTN5, MX2, TM4SF20, TMEM268, DNAJC24, NCALD, PHLPP2, FOXL2,
ZZZ3, H3-3B, ASPHD1, RIMS2, EPPK1, RAP1B, TTLL3, ADAM12, BRD1, IFNA21, ZNF529, SEMA6A, PTGES3, ST6GALNAC5, IRF2, PRUNE2, OAS1, QTRT2, KCNN2, RGS7, DOP1A, TXNL4B, SCAND2P, GOLGA4, TFAP2C,
NUP62CL, LPP, SPOP, EHF, KDM6A, CYP11B1, MFSD6, ACVR2B-AS1, PPP1R17, EOLA2, RRAS2, ZNF23, PRND, CROCCP2, BLMH, BICD1, SHMT2, HSPBAP1, MAP3K7, YEATS4, CDC42SE1, TBL1XR1, ZFPM2, CD200, DYNC2H1,
SLC30A1, SPON2, KIF5C, CHST1, GABBR1, SST, GUCY2C, GCH1, HILPDA, ZNF276, KDM6B, ZNF654, FBLN1, FBLN2, CHRNA3, PTPRR, TPK1, HIVEP1, CYP19A1, C14orf132, IQCB1, TRIM27, DUSP12, RNF41, ARAP2,
ARHGAP45, DEDD, MAGEA3, HIVEP2, N4BP2L2, PSMG1, SH2D1A, HCK, SMARCD2, RPS26, SLC5A1, IFRD1, TTN, ZSCAN32, GPR19, FGF2, NIT2, CDH17, MTCL2, ARF5, ZKSCAN7, FGL2, STARD13, SREBF1, ACKR3,
CBLB, ZFC3H1, IL10RA, RAP1GAP2

Decreased expression (351):
ABCB11, SLC18A3, SCNN1B, MGAT5, HTATSF1, DCPS, STEAP1B, CD9, MYH15, SHBG, CCL16, POU3F4, ACHE, FOXL1, PDE7B, CHI3L1, KCNQ4, GIPC1, DSCAM, KRT15, AICDA, CA5A, SLC17A9, HCN2, CYTL1,
LOC730101, DGKI, NINJ2, ALDH3A2, ATP2B3, WSCD1, POU6F2, LMTK2, CLPB, DIRAS3, ZPR1, PLA2G10, ETV2, SPP2, GPR135, SIGLEC15, MARK4, CCT7, CPN2, ZBTB7C, LECT2, CETP, OLIG2, OTOR, ST3GAL4,
SRPRB, S100B, SLITRK3, DHX32, ONECUT2, CATSPERG, TECR, CORO2B, ICAM4, KCNA2, COX6B1, SEMA3D, NR1I3, EI24, PLCG2, KCNJ1, ARL2, CHIA, EMID1, SSTR5, ASPSCR1, SERPINA7, CHERP, SPAM1, ROBO4,
APOC2, ADRB1, CPAP, GIPR, BMP8B, TNFRSF17, UGGT1, FZD8, PTDSS1, TBCA, PRAMEF10, TSSK1B, CABP2, LTA, TMEM147, FHL3, TFDP3, TEX28, ASAP2, SIL1, SETD3, IL4, TNFSF11, CASS4, KCNG2,
SLC10A1, MSRA, MTSS2, TEF, ERCC2, NIN, RBM42, MASP2, ST6GAL1, RAB27B, EXTL1, NTN1, FN3K, ERCC1, ABHD14A, DLX4, HPD, CD22, GHRHR, CCDC70, PPP1R2C, GRIA4, GLYR1, BFSP2, OXT,
CYP3A43, ANGPT4, DNTTIP2, TESPA1, CD19, SLC6A12, GABRR2, CLTCL1, XRCC1, RITA1, CLTA, CD177, IL27RA, AGT, SFTPD, TTPA, CLIP2, SCRG1, MBIP, TIMM50, PRLH, ZNF385D, CNPY3, AQP6, CINP,
NTN3, BMP2, ITM2C, CRYBB3, PAX5, AMBN, SOX2, S100A3, TULP1, CRHR1, NOTCH1, PCDHGC3, PRMT8, PCDHGB4, RCVRN, NKX2-1, CYP7B1, FOXC2, CD74, GPATCH1, DUOX1, CDH16, GP1BA, SYN3, SLC26A4,
PRDM16, DDX1, UNC93A, ANGPTL3, HOXC8, DPY19L1, CNGB3, F13B, GNAL, QTMAN, ZNF574, CDO1, HPS6, ARHGAP35, ORM1, EPAS1, PLA2G2E, PCYT2, JMJD4, MYL1, CAVIN2, SLC12A6, GPR45, ONECUT1, IRF2BP1,
DHFR, DRG2, FFAR3, GJD2, TRMT1, ITGA2B, ESRRB, MTARC1, MAST4, FOXRED2, EPX, HGFAC, PLPPR1, CRYGC, FAT2, UXS1, ASMTL, DUSP22, SLC22A11, REEP5, MYH4, PHF24, SIX3, HACL2, ZMAT3,
NOVA2, CCNK, CLPTM1, GRIK1, ADH6, APOM, DLX6, CR2, ILF3, STAP2, CCDC106, SH3GL1, VAX2, ARHGAP21, PGLYRP1, SMYD2, TONSL, LAT2, ZNF444, NPVF, CDS2, UBAC1, POU2F3, SCN10A, PLG,
ENG, MAP7D3, AKAP5, FOXB1, SAA3P, ACSS3, PAFAH1B2, NCOA2, CPN1, TRO, DCTN1, BFSP1, SOX9, PCYOX1, ANKRD27, GJA8, PCDH1, COL9A1, BMP10, TP53BP2, CHPF, EPHA5, MAP2K5, BCKDHA, PCDHGA3,
P2RX6, TG, TEKT2, FOXD3, SOX21, SOX5, HEY1, POU3F1, IL16, COLGALT2, ARHGEF28, PDE6A, CRACDL, CRYGD, GRHPR, ZNF576, POU3F3, TEX261, ANKRD53, RHBG, LAPTM4B, GGH, DRD1, NUBP2, PTDSS2,
POP4, CAPN11, DRICH1, GTF3C4, BEX3, TRMT9B, CALML3, ART4, PRSS50, KIF1C, GPX7, CD33, EVX1, TOMM40, NBAS, PGC, IRX5, ETNK2, CCAR2, C19orf53, CYP2E1, GLRA2, TSKS, EVI5, CAD,
POU2AF1, PRDM11, TNFRSF13B, MPHOSPH10, SLC34A1, S1PR2, ENTREP2, B2M, PRRX2, LPAL2, KRTAP1-1, RPL35, EPHA2, EEF1AKMT2, SLC6A13, GDF11, AK1, DKK4, VCP, ACP6, LTK, FAM171A1, KCNJ12, NENF, NUP188,
APOBEC3B
